# CPC012 HA1E 6H-k784-3187-10.0

Organism: Homo sapiens
Source: Enrichr library LINCS L1000 Chem Pert
Set type: genes differentially expressed after treatment with a drug or compound
Resource: https://clue.io/

Up-regulated or higher (153):
SPACA9, PKP3, CHD1L, SFN, PSMB5, IL27RA, HIGD1B, CMAS, BCL2L10, REG1CP, ERC2-IT1, NOTCH1, ADCY2, KHDRBS3, CCDC22, CACNG4, ARHGAP19, NR0B2, PDK3, MELK, APOE, ARL6IP1, ARHGEF3, EPOR, NR2F6,
ST3GAL6, ACAN, CTNND2, RHOV, PRELP, AQP1, KLHL26, PPP6C, CLDN7, AGL, EDA, DTL, ASMTL, HADH, PPCDC, HSD17B11, ANP32A, EPB41L3, DICER1, HNF4G, EN1, CFH, CBLL1, PHGDH, DCAF11,
HIGD2A, CCKAR, DEFB1, UBE2C, GTF2H3, AASS, COPZ2, ARHGAP22, DHTKD1, CPD, FERMT2, SIRT3, TLCD3A, HSPB1, VWA7, SLC27A3, UBE3B, LAP3, HOMER2, DERA, FBL, PRY, SLC22A1, COL1A1, CTF1,
ANXA2P2, FBXL12, TCP10L3, RNGTT, HSPH1, APEH, ARHGAP33, AURKA, CRY2, ATP5F1D, ARL4C, ARHGAP35, ITGB3, ATP6V0E1, PTMA, HSP90B1, GPR107, RAD50, CHKB, FLJ42627, EPHA3, CCL25, POU5F1P4, GRN, ITPR1,
ANAPC13, BSPRY, CCND1, ZNF586, NUP62, CNMD, PAX4, PLCE1, ADH5, TMEM97, TAF4, IL17RC, LAMB4, MYDGF, NR3C1, ABCC6, TAF1A, E2F2, ABCA4, CALCRL, TANK, ACAP1, ECD, GPR22, FSCN1,
CDH3, CSF3R, ELAVL1, TBC1D1, CST8, BIN3, TM2D3, CRKL, TRIM13, CACNG5, HLF, ASRGL1, DAZAP2, PTK2B, CEP76, RFPL2, CCR9, CACNA1G, AAMDC, C5, NREP, BTF3P11, HEMK1, CD44, PLXNA1,
GABRA3, FOXRED2, AP2S1

Down-regulated or lower (78):
- BLMH (bleomycin hydrolase)
- AICDA (activation induced cytidine deaminase)
- COPB2 (coat protein complex I subunit beta 2)
- BUB1 (BUB1 mitotic checkpoint serine/threonine kinase)
- BABAM2 (BRISC and BRCA1 A complex member 2)
- DAXX (death domain associated protein)
- OPLAH (5-oxoprolinase, ATP-hydrolysing)
- PTPN13 (protein tyrosine phosphatase non-receptor type 13)
- EGFR (epidermal growth factor receptor)
- CLEC7A (C-type lectin domain containing 7A)
- RALA (RAS like proto-oncogene A)
- TWF2 (twinfilin actin binding protein 2)
- SCARB1 (scavenger receptor class B member 1)
- RADX (RPA1 related single stranded DNA binding protein, X-linked)
- DYNLT3 (dynein light chain Tctex-type 3)
- RTN2 (reticulon 2)
- FOXK2 (forkhead box K2)
- CDKN2A (cyclin dependent kinase inhibitor 2A)
- ZYX (zyxin)
- ZNHIT3 (zinc finger HIT-type containing 3)
- ZSCAN16 (zinc finger and SCAN domain containing 16)
- ZNHIT6 (zinc finger HIT-type containing 6)
- EVA1B (eva-1 homolog B)
- ARID5B (AT-rich interaction domain 5B)
- HLA-DRB6 (major histocompatibility complex, class II, DR beta 6 (pseudogene))
- ZNF787 (zinc finger protein 787)
- CEBPB (CCAAT enhancer binding protein beta)
- ZSCAN12 (zinc finger and SCAN domain containing 12)
- POP4 (POP4 ribonuclease P/MRP subunit)
- CYP2A7 (cytochrome P450 family 2 subfamily A member 7)
- ARHGAP25 (Rho GTPase activating protein 25)
- ACO2 (aconitase 2)
- ZNF783 (zinc finger protein 783)
- LPGAT1 (lysophosphatidylglycerol acyltransferase 1)
- GJD2 (gap junction protein delta 2)
- CYP7B1 (cytochrome P450 family 7 subfamily B member 1)
- BID (BH3 interacting domain death agonist)
- PCM1 (pericentriolar material 1)
- RAD9A (RAD9 checkpoint clamp component A)
- CD8B (CD8 subunit beta)
- ALDH18A1 (aldehyde dehydrogenase 18 family member A1)
- CDC6 (cell division cycle 6)
- EIF2B1 (eukaryotic translation initiation factor 2B subunit alpha)
- ADAMTS2 (ADAM metallopeptidase with thrombospondin type 1 motif 2)
- CALM1 (calmodulin 1)
- ATP9A (ATPase phospholipid transporting 9A)
- SLF2 (SMC5/6 complex localization factor 2)
- KRT8P12 (keratin 8 pseudogene 12)
- ALDOA (aldolase, fructose-bisphosphate A)
- PIK3R4 (phosphoinositide-3-kinase regulatory subunit 4)
- SLC75A1 (solute carrier family 75 member 1)
- PPIB (peptidylprolyl isomerase B)
- ZNHIT2 (zinc finger HIT-type containing 2)
- BCL6 (BCL6 transcription repressor)
- JMJD6 (jumonji domain containing 6, arginine demethylase and lysine hydroxylase)
- CRYZ (crystallin zeta)
- ALB (albumin)
- CLEC1B (C-type lectin domain family 1 member B)
- TRMT5 (tRNA methyltransferase 5)
- C14orf93 (chromosome 14 open reading frame 93)
- PPID (peptidylprolyl isomerase D)
- SIRAL2 (SIR2 antiphage like 2)
- NOS2 (nitric oxide synthase 2)
- FLJ11292
- BRF2 (BRF2 general transcription factor IIIB subunit)
- FGA (fibrinogen alpha chain)
- COPE (coat protein complex I subunit epsilon)
- CACNA1I (calcium voltage-gated channel subunit alpha1 I)
- DDX3X (DEAD-box helicase 3 X-linked)
- CA5BP1 (carbonic anhydrase 5B pseudogene 1)
- H2AC16 (H2A clustered histone 16)
- CSGALNACT2 (chondroitin sulfate N-acetylgalactosaminyltransferase 2)
- CPNE6 (copine 6)
- BBS4 (Bardet-Biedl syndrome 4)
- LYRM1 (LYR motif containing 1)
- ERBIN (erbb2 interacting protein)
- ZNF79 (zinc finger protein 79)
- BAHD1 (bromo adjacent homology domain containing 1)
